Organism: Homo sapiens
Source: Enrichr library LINCS L1000 Chem Pert
Set type: genes differentially expressed after treatment with a drug or compound
Resource: https://clue.io/

Up-regulated or higher (10):
PDE4DIP PTGDR DNAJC6 ADD3 ATP2B1 CDC14A AAGAB APOOL APEH APRT

Down-regulated or lower (12):
- ABI2 (abl interactor 2)
- CDK19 (cyclin dependent kinase 19)
- CEP85 (centrosomal protein 85)
- DEPTOR (DEP domain containing MTOR interacting protein)
- GAL (galanin and GMAP prepropeptide)
- IDH2 (isocitrate dehydrogenase (NADP(+)) 2)
- LHCGR (luteinizing hormone/choriogonadotropin receptor)
- LMF2 (lipase maturation factor 2)
- MDN1 (midasin AAA ATPase 1)
- NMRK1 (nicotinamide riboside kinase 1)
- SKIC8 (SKI8 subunit of superkiller complex)
- SPAG4 (sperm associated antigen 4)

Gene set: CPC014 SKB 24H-BRD-K40300908-10.0
